Set: CPC006 HT29 24H-lonidamine-177.6
Species: Homo sapiens
Database: Enrichr library LINCS L1000 Chem Pert
Set type: genes differentially expressed after treatment with a drug or compound
Resource: https://clue.io/

Up-regulated or higher (57):
POLR1HASP ZRSR2 COL8A2 ZZEF1 GPD2 PTK2B ICAM3 BAZ1B CDH6 CPA4 ITSN2 MEAK7 CDC40 ZP2 RRP8 TRPM3 PRY FLT1 ZYX ZNRF4 ZPBP MVB12B CFLAR MAIP1 CDH3
AASS SNCA ZNF93 ANK1 ZSCAN12 ZSCAN16 MSH6 CCL25 NRG1 GRID2 C2CD5 ZNF839 ASPH ZNF84 PPFIBP2 DRD2 CBLL1 ZZZ3 PROM1 KAT7 FBXO9 LIMCH1 ZNHIT1 ADH5 ASB4
SGF29 HSPH1 KHDRBS3 FGF14 DTL RMC1 ASRGL1

Down-regulated or lower (41):
ACO2, ADAMTS7, AIF1, ALDH9A1, ALDOA, ANAPC5, ANK2, ANXA2P1, ANXA2P2, APBB1, AQP1, ATP5MJ, AURKA, CACNA1I, CAPN10, CAPN9, CCL5, CCNC, CHL1, CHRNA3, CLEC1B, EHMT1, EPRS1, FTSJ1, GINS2,
GZMK, HFE, HTR5A, IFNA2, ILK, KNG1, KRIT1, LMAN1, MPP3, NOS3, NPR2, NUP133, PLCB3, TIPARP, ZWILCH, ZXDC
